Organism: Homo sapiens
Source: Harmonizome dataset CM4AI KOLF21J CRISPRi Gene Perturbation Atlas
Set type: gene perturbation
Association: gene-gene perturbation associations by differential expression of gene A following perturbation of gene B
Measurement: gene expression by RNA-seq

Increased expression (279):
DPRX, TNFAIP3, NRROS, MROH5, CFAP61, SPATA22, TP63, VAV1, SLC2A2, KCNE1, CA1, SCGB1A1, MAP3K7CL, ABCC2, WDR87, TNFRSF19, FAM209A, TBX3, PAX7, C1QTNF3, BCO1, CRH, SLC36A2, SGCG, PDK4,
MPP4, ADRA2A, WNK4, TEX53, LOC124903233, SPI1, SPINK14, YY2, ADRB2, WNT3A, CCNB3, TNFSF15, SERTM1, OSR2, ZEB2, BTC, CCDC82, FGD2, CHRND, IDUA, SCGN, ADGRE3, BSND, PRICKLE4, TNFRSF13B,
TLDC2, WAS, PRODH, OR1L6, MS4A18, TMEM217, S100A5, ACTL7A, PSCA, TRPV5, TAS2R13, CAPS, CYP4A22, TUBB8, RSPO1, OPRL1, C19orf67, TNIP3, TNFSF4, POSTN, OCSTAMP, LOC124906892, DNAAF1, STMN4, STX11,
PKD2L1, TAF9B, PROX2, TEDDM1, ASB9, TMEM196, SERPINA1, STAC3, CFAP65, SLURP2, COXFA4L3, FAM240C, PPIAP39, PRRT1B, H3-7, IQCN, ERFE, CALHM5, RTL9, CCDC198, CCN5, GDF9, OR2D3, DMBX1, MSX2,
VIT, ARL5C, DTHD1, ACOT4, TBX20, PIGZ, NDRG1, HLX, JOSD2, TLR6, TLR7, UTS2, MS4A13, ATP2B3, CLDN22, EXOC3L1, PRR4, FAM186A, OR2L2, KLRF1, SH3TC2, BHLHA9, CSRP3, SNAI2, FBXO39,
TPSB2, KCNF1, SPATA4, TAF7L, HUS1B, IL36R, CCDC27, ENTPD3, MUC13, LYL1, HPX, KLF1, LCN1, PCDHGB2, NPPA, IL17REL, ITGBL1, CCDC152, HAMP, BTNL8, AQP8, SCML4, LCN9, CLEC18C, TEKT5,
CYP26B1, ITGAL, GSC2, LY6G6D, SPATA16, OTP, ARHGAP40, HPGDS, ADAM18, ZPBP, CCDC170, HMGB4, HIGD2B, SLC6A20, MLIP, FBXL22, PTPN20, OCM, RIPPLY2, TF, GSTA2, DLX3, GPR68, CTSS, DMRTB1,
MAEL, NLRP6, ZNF534, ADAM29, GH1, ANGPTL6, TBC1D28, AMER2, NLRP5, TCN1, TECRL, TMEM156, FGF10, CYP2C19, BIN2, TMPRSS13, CETP, MLC1, PAG1, ARGFX, HSPB9, SPDEF, DBH, PRSS53, DUSP1,
GUCA1B, ATG4A, LRRC8E, VAMP5, ACSM1, SLC36A4, LTC4S, CHP1, FKBP5, OR2A42, NSG1, TRIM66, LMAN2L, ATP8A1, SBSN, TATDN2, TP53TG5, PROKR2, POT1, FRYL, CCDC88A, TDRD1, PAIP1, S100A14, RUNDC1,
PAK5, EAF1, KIAA0513, MAP1LC3A, MTCP1, C16orf46, B9D1, EFNB2, S100PBP, H2AC25, CRIP1, ASTN1, EGLN1, HSD17B11, PTPN18, ADIRF, ZNF774, GRPR, PYDC1, OLFML1, TAS2R31, NR4A2, ADRA1A, TSLIG3C, TSC22D2,
TMEM39B, EPHX1, PRIM1, NCOR1, QPRT, MAP3K7, LRRC45, KBTBD2, ZNF8, TTC13, LAS1L, ATP6V0A1, SH3KBP1, RINT1, GCK, TNKS2, FBXO30, ZNF28, ZNF529, DHFR, UBE2W, KIF11, NIN, RBAK, ARHGAP11A,
SLCO1A2, CYCS, BKGD, TOPORS

Decreased expression (125):
FERMT3 SMKR1 NDUFS5 HORMAD2 DRD4 LY6G5C SFTPD ALS2CL SPOCK2 PLET1 C8orf48 LRRC66 LOC105378220 ABCG8 SLC22A7 C4orf51 ANKRD31 FGF8 RTP1 SOX21 ITGA11 NPIPA6 GCNT3 FYB2 CXorf58
CD24 HJV CCN3 SPAG4 GDPD4 CYP3A4 FLT3LG CES4A TPCN2 ZNF485 FAM53B ISG20L2 GPC4 ZNF385D WEE1 STPG4 ANKRD13C CD37 EFNA4 OGFR HARBI1 IGHMBP2 VPS50 LRWD1 VWC2
TMEM184A ACVR1C ATG3 ATP5F1B TGFBRAP1 SMAD3 BAIAP3 TIMM8A PRMT1 MCRS1 ZNF714 RPS26 STAT1 TIMM10 ZNF724 SAXO4 ALG3 MOB4 FANCD2OS PPARG POU3F4 TXN2 SLC33A1 COL5A1 TSR2
PDAP1 N4BP1 MUS81 TEX9 CYTH1 RDH13 DSTN MLH1 CPTP CKMT2 NTAQ1 GADD45GIP1 POGZ DCAF8 BCLAF1 TSLIG3A RDM1 NDUFA6 FBXO46 GET3 TZMP1 DNAJC13 ZNF517 CFD SLC67A2
TOM1L1 EIF1AX PRKDC NOAZFP MTPAP SOX4 IGFBP3 HSPB8 ZNF776 NEMP1 ADORA2B RPL32 LMF2 CAMK1 MYOCD CASP10 CEACAM1 AMDHD2 HERC2 SPATA12 SELENOI L1CAM CILP2 GLCE AARD

Gene list: SHISAL2B
shisa like 2B (NCBI Entrez Gene Database, 100132916)
